Pitavastatin (Calcium)_SW 1271
Homo sapiens, Harmonizome dataset Tahoe Therapeutics Tahoe 100M Perturbation Atlas

Pitavastatin (Calcium) perturbation in SW 1271 cell line (Tahoe Therapeutics)

Set type: drug perturbation
Association: gene-drug perturbation associations by differential expression of gene following drug perturbation
Measurement: gene expression by RNA-seq

Increased expression (100):
HSP90B1, TOP2A, CENPF, TPX2, NPM1, MYH9, DIAPH3, NAP1L1, HSPA5, TAF1D, HSP90AA1, ANXA1, HSP90AB1, HNRNPA2B1, CEP250, CKAP2, ANLN, CKAP5, SGO2, TXNRD1, HNRNPH1, SPAG9, MKI67, HNRNPU, YWHAZ,
CANX, HMGB2, SMC4, RAD21, ASPM, SET, ARL6IP1, PRC1, GOLGA4, HMMR, RPL23, LCORL, NCAPD2, STAT1, SPTBN1, XPO1, PDE4D, BIRC3, PRP4K, EIF2S2, KIF5B, NAMPT, PHIP, KIAA1958, RBM39,
RPRD1B, KIF4A, NUP58, RRBP1, ACIN1, CEP295, CEP192, NUMA1, HSPA8, CEP95, RAD23B, PIKFYVE, NSD2, HNRNPA1, UBQLN1, GAS2L3, GIGYF2, BUB1, CEP70, FANCI, CALM2, WDPCP, KIF20B, PPP1R15A, MIS18BP1,
HJURP, APLP2, KIAA1328, CPAP, EEF2, HP1BP3, PCBP2, KIF23, GPRC5A, SND1, TOP2B, CEP128, CAPRIN1, DLGAP5, HSPD1, PARPBP, AHCTF1, EZR, DSCAM, TUBB4B, NRBP1, FAM13A, PJA2, SEC13, CALU

Decreased expression (100):
- GAPDH (glyceraldehyde-3-phosphate dehydrogenase)
- FNDC3B (fibronectin type III domain containing 3B)
- POTEF (POTE ankyrin domain family member F)
- PRKCA (protein kinase C alpha)
- HMGA2 (high mobility group AT-hook 2)
- TMSB10 (thymosin beta 10)
- SERPINE2 (serpin family E member 2)
- FMNL2 (formin like 2)
- N4BP2L2 (NEDD4 binding protein 2 like 2)
- MT2A (metallothionein 2A)
- UACA (uveal autoantigen with coiled-coil domains and ankyrin repeats)
- TPT1 (tumor protein, translationally-controlled 1)
- ANGPTL4 (angiopoietin like 4)
- PRR16 (proline rich 16)
- IMMP2L (inner mitochondrial membrane peptidase subunit 2)
- PLOD2 (procollagen-lysine,2-oxoglutarate 5-dioxygenase 2)
- VIM (vimentin)
- SMURF2 (SMAD specific E3 ubiquitin protein ligase 2)
- MTHFD1L (methylenetetrahydrofolate dehydrogenase (NADP+ dependent) 1 like)
- CD44 (CD44 molecule (IN blood group))
- ZBTB20 (zinc finger and BTB domain containing 20)
- PRSS23 (serine protease 23)
- ITGA2 (integrin subunit alpha 2)
- FTH1 (ferritin heavy chain 1)
- ZC3HAV1 (zinc finger CCCH-type containing, antiviral 1)
- RAI14 (retinoic acid induced 14)
- ZSWIM6 (zinc finger SWIM-type containing 6)
- B2M (beta-2-microglobulin)
- THSD4 (thrombospondin type 1 domain containing 4)
- MAP4K4 (mitogen-activated protein kinase kinase kinase kinase 4)
- DST (dystonin)
- TM4SF1 (transmembrane 4 L six family member 1)
- AGAP1 (ArfGAP with GTPase domain, ankyrin repeat and PH domain 1)
- NALCN (sodium leak channel, non-selective)
- PARD3 (par-3 family cell polarity regulator)
- IGF2BP2 (insulin like growth factor 2 mRNA binding protein 2)
- EGR1 (early growth response 1)
- HLA-B (major histocompatibility complex, class I, B)
- TIMP1 (TIMP metallopeptidase inhibitor 1)
- PODXL (podocalyxin like)
- PALM2AKAP2 (PALM2 and AKAP2 fusion)
- SH3KBP1 (SH3 domain containing kinase binding protein 1)
- SERPINE1 (serpin family E member 1)
- DPYD (dihydropyrimidine dehydrogenase)
- MACF1 (microtubule actin crosslinking factor 1)
- ERO1A (endoplasmic reticulum oxidoreductase 1 alpha)
- SLC25A37 (solute carrier family 25 member 37)
- TANC2 (tetratricopeptide repeat, ankyrin repeat and coiled-coil containing 2)
- VCL (vinculin)
- PMEPA1 (prostate transmembrane protein, androgen induced 1)
- BMPR2 (bone morphogenetic protein receptor type 2)
- SPOCK1 (SPARC (osteonectin), cwcv and kazal like domains proteoglycan 1)
- RAD51B (RAD51 paralog B)
- SVIL (supervillin)
- ACTG1 (actin gamma 1)
- AKAP12 (A-kinase anchoring protein 12)
- ATM (ATM serine/threonine kinase)
- KCNMA1 (potassium calcium-activated channel subfamily M alpha 1)
- TBC1D8 (TBC1 domain family member 8)
- PITPNC1 (phosphatidylinositol transfer protein cytoplasmic 1)
- SLCO4A1 (solute carrier organic anion transporter family member 4A1)
- OSMR (oncostatin M receptor)
- DDX60 (DExD/H-box helicase 60)
- FLNB (filamin B)
- PCED1B (PC-esterase domain containing 1B)
- UBE2E2 (ubiquitin conjugating enzyme E2 E2)
- RABGEF1 (RAB guanine nucleotide exchange factor 1)
- ENO2 (enolase 2)
- NPAS2 (neuronal PAS domain protein 2)
- NEDD4 (NEDD4 E3 ubiquitin protein ligase)
- ZFHX3 (zinc finger homeobox 3)
- PHLDB2 (pleckstrin homology like domain family B member 2)
- CALM1 (calmodulin 1)
- DCBLD2 (discoidin, CUB and LCCL domain containing 2)
- ARHGEF28 (Rho guanine nucleotide exchange factor 28)
- RIN2 (Ras and Rab interactor 2)
- SASH1 (SAM and SH3 domain containing 1)
- WSB1 (WD repeat and SOCS box containing 1)
- AEBP2 (AE binding protein 2)
- LDHA (lactate dehydrogenase A)
- ASAP1 (ArfGAP with SH3 domain, ankyrin repeat and PH domain 1)
- AKAP13 (A-kinase anchoring protein 13)
- FBXO11 (F-box protein 11)
- BICD1 (BICD cargo adaptor 1)
- MCL1 (MCL1 apoptosis regulator, BCL2 family member)
- CDCP1 (CUB domain containing protein 1)
- DHX34 (DExH-box helicase 34)
- EXT1 (exostosin glycosyltransferase 1)
- LAMA5 (laminin subunit alpha 5)
- RORA (RAR related orphan receptor A)
- PTPRG (protein tyrosine phosphatase receptor type G)
- S100A10 (S100 calcium binding protein A10)
- IGF2 (insulin like growth factor 2)
- IER3 (immediate early response 3)
- FNDC3A (fibronectin type III domain containing 3A)
- IGFBP4 (insulin like growth factor binding protein 4)
- NUFIP2 (nuclear FMR1 interacting protein 2)
- PTK2 (protein tyrosine kinase 2)
- NT5E (5'-nucleotidase ecto)
- PFN1 (profilin 1)
